Gene list: Treat ongoing hscs autologous pediatric, PMC6834641 (Table1)
Species: Homo sapiens
Database: Enrichr library Table Mining of CRISPR Studies
Study: PMC6834641
Set type: hits from tables of published CRISPR screens

Genes (9):
ABCD1, ADA, ARSA, DCLRE1C, FANCA, HBB, IDUA, IL2RG, ITGB2
